Organism: Homo sapiens
Source: Enrichr library LINCS L1000 Chem Pert Consensus Sigs
Set type: genes differentially expressed after treatment with a drug or compound
Resource: https://maayanlab.cloud/sigcom-lincs/#/Download

Up-regulated or higher (247):
NSDHL CPB1 EPHB2 DLG5 DDIT4 CELSR2 CD52 ACTN1 MPPED2 CDH6 THBS3 ARG1 NFE2 VAMP8 CD81 HIRA ARPC1B MXRA5 ACTA1 ID1 PLPP3 BCAM ATP8A1 HILPDA SMC1A
SEMA4C DSP FABP7 EXT1 SULT1A1 BSG CX3CL1 PDK3 NFIX HNRNPD DHRS11 TBL1X SUPV3L1 LTBP1 NMT1 PAF1 CST6 TBCD FLG CGA CBS RFC2 CXCL2 DUOX2 LAPTM4B
ECD TP53 OLFM4 TNNC2 DDX42 PAEP BST2 UBE2C PLAT PDE4A TLE1 GPRC5A PYGL PSMB10 RAD23B ID4 CLIC3 PTGES PTX3 CAMK1 SEMA5A NR2F1 PMEL RGS1 FKBP1A
NTRK2 ISYNA1 RXRA SEC63 SMARCD2 CXADR SLC6A8 TIMP1 SPINT2 NR3C1 PHGDH TMEM45A G6PD LCN2 PAGE4 PLXNB2 FUS SALL1 CCDC86 COL1A2 TARP EYA1 ZWINT TIMM17B KRT18
CCL5 LIMCH1 EIF4A1 PACSIN2 PLVAP UPF3A TATDN2 SRD5A1 ACOT9 LYN CLPX GOLGA8A NOTCH3 TNFRSF21 SIDT2 FCGBP BASP1 PRG2 KAZN NME1 S100A7 PBX3 CENPU LRRC17 GRWD1
DACH1 ANXA9 EPHB4 CTBP2 IL7R CTSD CD9 DCT SLC16A5 ZNF395 SLC5A6 PDZK1IP1 RBPJ LYPD1 CP MYL4 IGFBP5 TCTA ZNF185 CDC20 CKB VEGFA NFATC3 CLDN3 ID3
CYP1B1 PRUNE2 TMEM158 KLHL9 NASP LOXL2 MSMB MAF ACTN4 WDR45 IRS2 SMAD1 IRAK1 FSTL1 BRD4 KRT15 FAM13A TRMT11 PGAM1 CUX2 DYSF TAF11 CKAP4 SMARCA4 CRABP2
RHOB HOMER2 POSTN MEPCE PDGFC ACP6 IQGAP2 ADGRG2 CHIC2 TPI1 STXBP2 ASS1 NCF4 TNFRSF10B VEGFC VCL DEGS1 COL6A3 PRDX2 MB PGGHG MAN1C1 TRIM29 NPEPL1 SLIT2
PDIA3 AKAP12 FSD1 CD74 PTN MCOLN1 SLC7A1 COL1A1 ESM1 RCBTB2 A2M DHFR ASNS SLC23A2 MYH3 SORD MSLN KRT14 KRT17 CDH1 TSPAN12 PSRC1 BIRC3 GLIPR1 AKR1B1
ADORA2B NEDD9 SPTSSA CAPG COLEC12 PODXL AUTS2 LTF PRSS23 AZGP1 PPOX CPE CPS1 RBM47 CANT1 RHOBTB3 RNASE6 IVD CSRP1 KCNQ1 APMAP GDPD5

Down-regulated or lower (247):
G0S2, HOXC6, SYNC, MYH11, SFTPA2, CD55, NDUFB3, DSG2, AKR1C3, IKZF1, AGTR1, SLAMF7, BIN1, GYPC, HOMER1, STOM, PAK2, RAPGEF5, TAC1, CD38, TGFBR3, MMP1, ITM2A, AGPAT5, CD40,
YPEL5, SUSD6, MAPT, MT1HL1, CLEC2B, CXCL8, NT5E, ME1, SUB1, GAD1, MMP12, GLUL, NRN1, RUNX1, MT1X, ACTB, ARPP19, VAT1, SPON2, DHRS7, HOXC10, NPR3, STAR, RRAGD, DBI,
MT1E, GSN, PRKCA, WIF1, AQP1, GNAI1, GATA6, CYB5A, RPS4Y1, MAPK9, LEF1, COL10A1, RSL24D1, IER3, STK17A, ABHD3, TXNL4B, DKK4, BEX3, CA2, MSX1, DUSP2, S100A10, S100A8, SGCE,
SPRY2, CYBA, SLC25A46, PPP1R3C, GSTA1, TM4SF4, TXNIP, SFTPB, ENTPD3, SRPX2, SFRP4, ME2, SLC25A5, GPRASP1, PFN2, MPDZ, SERPINA5, TOB1, BTG2, SLC31A2, POPDC3, ARMCX1, MGST3, BMI1, ANGPT1,
ADI1, DYNC1I1, CCL18, SPRR3, NR1H3, RPL39L, EIF5A, MMP3, IRX5, ACAA1, TSPYL5, SPTBN1, JUNB, FABP4, TPRKB, TRAM1, MDFIC, SELENOW, FLRT3, RHCG, PLCL2, USP6NL, RWDD1, CALCOCO2, HSPB8,
VSIG4, GABPB1, PPARG, SNAP25, LSM5, CYP27B1, KCNJ15, MT1H, MT2A, RIDA, PXDN, IQCK, RTN1, IL6ST, PTHLH, LMCD1, ISCU, HBB, TRIM2, ALDH1A1, FGF9, RPA3, CTSZ, HLA-DRA, MAGEA3,
KLF2, TMEM176B, CCL8, NAT1, MT1M, UPK1B, AOX1, ATP6V1D, TMEM70, MFAP2, HOXB7, CDKN1B, GCH1, GNG11, EGR1, PPP1R1A, NDUFB5, TBL1XR1, BAMBI, CKS2, KCNS3, PIH1D1, PLN, ZNF652, ASPN,
FABP5, DKK1, AREG, SPINK1, MORC4, ST18, SLC7A7, RRAS2, ATP2B4, HES1, TNFRSF17, RGCC, CLDN18, ADAM28, ELANE, TM4SF1, SPCS1, DCN, ACLY, CHGB, DRAM1, ADRA2A, SCP2, LYRM1, HMGCS1,
RGS2, VTCN1, WIPI1, SFTPC, MT1G, COX7A1, MAN1A1, SHOC2, PROM1, THSD7A, MYLK, GSTM3, TNFAIP6, UCHL1, GREM1, HLA-DOB, LAMP5, CST1, MAB21L2, COMMD3, SQOR, SMAD5, HTATIP2, KRT19, RAB29,
AIM2, SLC30A1, SRC, RXYLT1, HS3ST1, MAPKAPK2, FUT8, CNOT4, MT1F, ASPH, SCGB1A1, MAP7, WASHC3, SMAGP, ADM, TIMM22, PSMD10, ADH1B, KBTBD2, VAV3, CXCL5, OPTN

Gene set: AD-5467
